# Naproxen_SW 1088

Organism: Homo sapiens
Source: Harmonizome dataset Tahoe Therapeutics Tahoe 100M Perturbation Atlas
Set type: drug perturbation
Association: gene-drug perturbation associations by differential expression of gene following drug perturbation
Measurement: gene expression by RNA-seq

Naproxen perturbation in SW 1088 cell line (Tahoe Therapeutics)

Increased expression (100):
- UBC (ubiquitin C)
- PTMA (prothymosin alpha)
- CXCL8 (C-X-C motif chemokine ligand 8)
- TPM3 (tropomyosin 3)
- HSP90AB1 (heat shock protein 90 alpha family class B member 1)
- PCBP2 (poly(rC) binding protein 2)
- PABPC1 (poly(A) binding protein cytoplasmic 1)
- NPM1 (nucleophosmin 1)
- EEF2 (eukaryotic translation elongation factor 2)
- CALR (calreticulin)
- PDIA6 (protein disulfide isomerase family A member 6)
- PTK2 (protein tyrosine kinase 2)
- FLNB (filamin B)
- PDIA4 (protein disulfide isomerase family A member 4)
- ERRFI1 (ERBB receptor feedback inhibitor 1)
- PICALM (phosphatidylinositol binding clathrin assembly protein)
- ANKRD11 (ankyrin repeat domain 11)
- RNF145 (ring finger protein 145)
- NDRG1 (N-myc downstream regulated 1)
- PRKCA (protein kinase C alpha)
- NAMPT (nicotinamide phosphoribosyltransferase)
- FXR1 (FMR1 autosomal homolog 1)
- PRRC2C (proline rich coiled-coil 2C)
- BHLHE40 (basic helix-loop-helix family member e40)
- NAP1L1 (nucleosome assembly protein 1 like 1)
- DSCAM (DS cell adhesion molecule)
- CDH13 (cadherin 13)
- KTN1 (kinectin 1)
- TGFBI (transforming growth factor beta induced)
- IL6 (interleukin 6)
- TRIO (trio Rho guanine nucleotide exchange factor)
- RO60 (Ro60, Y RNA binding protein)
- THOC2 (THO complex subunit 2)
- BBX (BBX high mobility group box domain containing)
- TMSB10 (thymosin beta 10)
- SETD5 (SET domain containing 5)
- SLMAP (sarcolemma associated protein)
- ADNP (activity dependent neuroprotector homeobox)
- SMAD3 (SMAD family member 3)
- N4BP2L2 (NEDD4 binding protein 2 like 2)
- HSP90B1 (heat shock protein 90 beta family member 1)
- TIMP3 (TIMP metallopeptidase inhibitor 3)
- KMT2C (lysine methyltransferase 2C)
- SMARCA5 (SNF2 related chromatin remodeling ATPase 5)
- SH3GLB1 (SH3 domain containing GRB2 like, endophilin B1)
- RAB1A (RAB1A, member RAS oncogene family)
- MAP4K4 (mitogen-activated protein kinase kinase kinase kinase 4)
- KPNB1 (karyopherin subunit beta 1)
- SPTBN1 (spectrin beta, non-erythrocytic 1)
- VMP1 (vacuole membrane protein 1)
- CTNNA1 (catenin alpha 1)
- JMJD1C (jumonji domain containing 1C)
- WDR43 (WD repeat domain 43)
- NFAT5 (nuclear factor of activated T cells 5)
- RPL23 (ribosomal protein L23)
- LOC102724023 (glutamine amidotransferase class 1 domain containing 3B)
- MGAT5 (alpha-1,6-mannosylglycoprotein 6-beta-N-acetylglucosaminyltransferase)
- FN1 (fibronectin 1)
- PDIA3 (protein disulfide isomerase family A member 3)
- AGAP1 (ArfGAP with GTPase domain, ankyrin repeat and PH domain 1)
- NKD1 (NKD inhibitor of Wnt signaling pathway 1)
- BAZ2A (bromodomain adjacent to zinc finger domain 2A)
- CKAP5 (cytoskeleton associated protein 5)
- EEF1A1 (eukaryotic translation elongation factor 1 alpha 1)
- UBR3 (ubiquitin protein ligase E3 component n-recognin 3)
- CD109 (CD109 molecule)
- HNRNPDL (heterogeneous nuclear ribonucleoprotein D like)
- FAM3C (FAM3 metabolism regulating signaling molecule C)
- VGF (VGF nerve growth factor inducible)
- EGFR (epidermal growth factor receptor)
- PPP1R15A (protein phosphatase 1 regulatory subunit 15A)
- RSF1 (remodeling and spacing factor 1)
- ZZZ3 (zinc finger ZZ-type containing 3)
- EXT1 (exostosin glycosyltransferase 1)
- CTNND1 (catenin delta 1)
- CTNNB1 (catenin beta 1)
- BTBD9 (BTB domain containing 9)
- HNRNPC (heterogeneous nuclear ribonucleoprotein C)
- ANXA2 (annexin A2)
- SET (SET nuclear proto-oncogene)
- GOLGB1 (golgin B1)
- FNDC3B (fibronectin type III domain containing 3B)
- ENO1 (enolase 1)
- NSMCE2 (NSE2 SUMO ligase component of SMC5/6 complex)
- HUWE1 (HECT, UBA and WWE domain containing E3 ubiquitin protein ligase 1)
- SUN1 (Sad1 and UNC84 domain containing 1)
- SPATS2L (spermatogenesis associated serine rich 2 like)
- FMNL2 (formin like 2)
- FTH1 (ferritin heavy chain 1)
- CUL3 (cullin 3)
- TPI1 (triosephosphate isomerase 1)
- YME1L1 (YME1 like 1 ATPase)
- SFPQ (splicing factor proline and glutamine rich)
- KDM5C (lysine demethylase 5C)
- PPME1 (protein phosphatase methylesterase 1)
- ACTR2 (actin related protein 2)
- TNIP1 (TNFAIP3 interacting protein 1)
- UBA6 (ubiquitin like modifier activating enzyme 6)
- TJP1 (tight junction protein 1)
- PTBP3 (polypyrimidine tract binding protein 3)

Decreased expression (100):
- HSPA5 (heat shock protein family A (Hsp70) member 5)
- IGFBP3 (insulin like growth factor binding protein 3)
- MT2A (metallothionein 2A)
- HLA-B (major histocompatibility complex, class I, B)
- RABGEF1 (RAB guanine nucleotide exchange factor 1)
- COL6A1 (collagen type VI alpha 1 chain)
- VCL (vinculin)
- SEMA5A (semaphorin 5A)
- CYP1B1 (cytochrome P450 family 1 subfamily B member 1)
- P4HA2 (prolyl 4-hydroxylase subunit alpha 2)
- GFPT1 (glutamine--fructose-6-phosphate transaminase 1)
- CANX (calnexin)
- HLA-C (major histocompatibility complex, class I, C)
- CALD1 (caldesmon 1)
- PRSS23 (serine protease 23)
- SERPINE2 (serpin family E member 2)
- GLIS3 (GLIS family zinc finger 3)
- CD44 (CD44 molecule (IN blood group))
- SDC4 (syndecan 4)
- F3 (coagulation factor III, tissue factor)
- AUTS2 (activator of transcription and developmental regulator AUTS2)
- P4HA1 (prolyl 4-hydroxylase subunit alpha 1)
- ABL2 (ABL proto-oncogene 2, non-receptor tyrosine kinase)
- ZC3HAV1 (zinc finger CCCH-type containing, antiviral 1)
- GAPDH (glyceraldehyde-3-phosphate dehydrogenase)
- MT1X (metallothionein 1X)
- MARCKS (myristoylated alanine rich protein kinase C substrate)
- TPST1 (tyrosylprotein sulfotransferase 1)
- HLA-A (major histocompatibility complex, class I, A)
- PRELID2 (PRELI domain containing 2)
- DPYD (dihydropyrimidine dehydrogenase)
- TFPI2 (tissue factor pathway inhibitor 2)
- TPM4 (tropomyosin 4)
- CAV1 (caveolin 1)
- STC1 (stanniocalcin 1)
- UBE2H (ubiquitin conjugating enzyme E2 H)
- MYOF (myoferlin)
- FLOT1 (flotillin 1)
- DKK3 (dickkopf Wnt signaling pathway inhibitor 3)
- HIBADH (3-hydroxyisobutyrate dehydrogenase)
- SON (SON DNA and RNA binding protein)
- COL1A2 (collagen type I alpha 2 chain)
- HERC4 (HECT and RLD domain containing E3 ubiquitin protein ligase 4)
- PIK3C2A (phosphatidylinositol-4-phosphate 3-kinase catalytic subunit type 2 alpha)
- SAR1A (secretion associated Ras related GTPase 1A)
- ERO1A (endoplasmic reticulum oxidoreductase 1 alpha)
- RBMS3 (RNA binding motif single stranded interacting protein 3)
- TOP2A (DNA topoisomerase II alpha)
- ANO6 (anoctamin 6)
- KCTD9 (potassium channel tetramerization domain containing 9)
- LMAN1 (lectin, mannose binding 1)
- ERC2 (ELKS/RAB6-interacting/CAST family member 2)
- ELL2 (elongation factor for RNA polymerase II 2)
- PIBF1 (progesterone immunomodulatory binding factor 1)
- SLC16A1 (solute carrier family 16 member 1)
- IGFBP7 (insulin like growth factor binding protein 7)
- VIM (vimentin)
- KLHDC10 (kelch domain containing 10)
- EIF1 (eukaryotic translation initiation factor 1)
- SLC8A1 (solute carrier family 8 member A1)
- CLINT1 (clathrin interactor 1)
- IFIT3 (interferon induced protein with tetratricopeptide repeats 3)
- ARF1 (ARF GTPase 1)
- IFRD1 (interferon related developmental regulator 1)
- RPLP1 (ribosomal protein lateral stalk subunit P1)
- IGFBP6 (insulin like growth factor binding protein 6)
- ITGA3 (integrin subunit alpha 3)
- COL6A2 (collagen type VI alpha 2 chain)
- FBXL7 (F-box and leucine rich repeat protein 7)
- HIF1A (hypoxia inducible factor 1 subunit alpha)
- SEC22A (SEC22 homolog A, vesicle trafficking protein)
- PDE4D (phosphodiesterase 4D)
- MAPK8 (mitogen-activated protein kinase 8)
- IARS1 (isoleucyl-tRNA synthetase 1)
- UBAP1 (ubiquitin associated protein 1)
- RASAL2 (RAS protein activator like 2)
- ANKRD28 (ankyrin repeat domain 28)
- ANKRD12 (ankyrin repeat domain 12)
- DNAH11 (dynein axonemal heavy chain 11)
- ZBTB20 (zinc finger and BTB domain containing 20)
- RPS12 (ribosomal protein S12)
- TFPI (tissue factor pathway inhibitor)
- CLIC4 (CLIC family member 4)
- DIP2A (DIP2 acetate--CoA ligase A)
- PHKB (phosphorylase kinase regulatory subunit beta)
- PALLD (palladin, cytoskeletal associated protein)
- BMERB1 (bMERB domain containing 1)
- ZIM3 (zinc finger imprinted 3)
- B4GALT1 (beta-1,4-galactosyltransferase 1)
- PFKL (phosphofructokinase, liver type)
- HIP1 (huntingtin interacting protein 1)
- ZEB2 (zinc finger E-box binding homeobox 2)
- PRRC1 (proline rich coiled-coil 1)
- GPR75-ASB3 (GPR75-ASB3 readthrough)
- GNB1 (G protein subunit beta 1)
- SH3RF3 (SH3 domain containing ring finger 3)
- SKIC3 (SKI3 subunit of superkiller complex)
- RAB10 (RAB10, member RAS oncogene family)
- GNAI3 (G protein subunit alpha i3)
- GSE1 (Gse1 coiled-coil protein)
